BRD-K08502430_-666_A375_6.0_h_10.0_um
Homo sapiens, Harmonizome dataset LINCS L1000 CMAP Signatures of Differentially Expressed Genes for Small Molecules

Set type: small molecule perturbation
Association: gene-small molecule associations by differential expression of gene following small molecule perturbation
Measurement: gene expression by L1000 assay

Increased expression (43):
- 1060P11.3
- ADAMDEC1 (ADAM like decysin 1)
- AEBP1 (AE binding protein 1)
- ARHGEF2 (Rho/Rac guanine nucleotide exchange factor 2)
- ASNS (asparagine synthetase (glutamine-hydrolyzing))
- CBS (cystathionine beta-synthase)
- CCL19 (C-C motif chemokine ligand 19)
- CD163 (CD163 molecule)
- CFH (complement factor H)
- CLEC7A (C-type lectin domain containing 7A)
- CMAHP (cytidine monophospho-N-acetylneuraminic acid hydroxylase, pseudogene)
- COL16A1 (collagen type XVI alpha 1 chain)
- CRABP1 (cellular retinoic acid binding protein 1)
- CXCL9 (C-X-C motif chemokine ligand 9)
- DCN (decorin)
- DDIT4 (DNA damage inducible transcript 4)
- DLK1 (delta like non-canonical Notch ligand 1)
- GARS1 (glycyl-tRNA synthetase 1)
- GREM1 (gremlin 1, DAN family BMP antagonist)
- HERPUD1 (homocysteine inducible ER protein with ubiquitin like domain 1)
- IFITM1 (interferon induced transmembrane protein 1)
- KIF1A (kinesin family member 1A)
- MICAL2 (microtubule associated monooxygenase, calponin and LIM domain containing 2)
- MT1E (metallothionein 1E)
- MT1F (metallothionein 1F)
- MT1G (metallothionein 1G)
- MT1H (metallothionein 1H)
- MT1HL1 (metallothionein 1H like 1)
- MT1M (metallothionein 1M)
- MT1X (metallothionein 1X)
- MTHFD2 (methylenetetrahydrofolate dehydrogenase (NADP+ dependent) 2, methenyltetrahydrofolate cyclohydrolase)
- MYB (MYB proto-oncogene, transcription factor)
- MYC (MYC proto-oncogene, bHLH transcription factor)
- NARS1 (asparaginyl-tRNA synthetase 1)
- NUPR1 (nuclear protein 1, transcriptional regulator)
- PHGDH (phosphoglycerate dehydrogenase)
- PSAT1 (phosphoserine aminotransferase 1)
- RGS13 (regulator of G protein signaling 13)
- RGS16 (regulator of G protein signaling 16)
- TNNT1 (troponin T1, slow skeletal type)
- XBP1 (X-box binding protein 1)
- ZG16 (zymogen granule protein 16)
- ZNF91 (zinc finger protein 91)

Decreased expression (53):
TIPARP, DHRS3, ALOX5, CCNF, KIF23, AQP3, KRT15, LGALS3, TM4SF1, KIF20A, ADD3, S100A7, ITGA6, CENPA, DLGAP5, MMD, FLNA, CCNA2, DST, AKAP7, TACSTD2, CXADR, GNG11, CDKN1B, SPC25,
FZD7, CDC25B, GPM6A, PPL, CENPE, PDE4B, BUB1, CLCA2, CRYBG1, CD69, NQO1, GJA1, ASPM, ALDH3A2, OPN3, LRRN3, DPP4, CCNB2, PLK1, CEACAM6, CALD1, DLD, KIF2C, DBI, HMMR,
PGRMC1, ANKRD10, SYNM
